Organism: Homo sapiens
Source: CM4AI KOLF21J CRISPRi Gene Perturbation Atlas, Harmonizome

Up-regulated genes (276):
ABCG8 ABHD15 ACADL ACKR3 ACTL8 ACTN2 ACTR2 ADAMTSL5 ADCYAP1R1 ADIRF ADRB2 AGTRAP AKR7L ALAS2 ALKBH1 ALOX15B ALX4 AMER2 AMIGO1 ANKRD34A AQP3 ARHGAP22 ARSK ASCL2 ASPN
ATG4A ATP13A1 AVP BBS4 BRD8 BTF3 C9orf50 CA9 CACNA2D4 CAPZA2 CATIP CCDC159 CCDC17 CCDC187 CD274 CD300LF CD8A CDC20B CDIPT CELA2A CELF4 CER1 CHI3L1 CKB CLCF1
CLTB CMTM5 CNOT12 COL17A1 COX6A2 CPLX4 CXorf65 DCST2 DEFB108B DLK1 DMP1 DMRT2 DNPH1 DNTTIP1 DOC2A DOC2B DRC10 DSG1 EBF2 EIF3H EMP1 EPHA10 EPX ESF1 ETV7
F5 FAM167B FAM240A FBXO15 FCHSD2 FGF16 FGF18 FMO2 FOXD1 FSCN2 GADL1 GDF6 GFRA3 GGH GHRHR GJC2 GLIPR1L2 GLUD2 GOLGA6A GOLGA6C GPR78 GRID2 GSTK1 GUCY2D H1-10
H2BC1 HAUS8 HAX1 HBG2 HEY1 HLA-G HPS6 HRH3 HSDL2 IL11 IL17C IL2RB IL40 IQCN ITGAM JAML KAT8 KCNH3 KGD4 KLF1 KLRF1 KRT222 LCNL1 LCP1 LGALS2
LINGO3 LMX1A LPAR5 LPO LRIT3 LRRC56 LRRIQ3 MAN1A2 MAPK7 MC1R MCHR2 MEIKIN MGAT4B MNX1 MOGAT3 MSANTD5 MSRB1 MUSTN1 MYH4 MYL10 MYL7 NAA15 NELL1 NETO1 NFATC2
NFE2 NKPD1 NLGN3 NME4 NOC3L NPR3 NPSR1 NPY2R NRCAM NSG2 NUDT18 NUP214 NUP85 NWD1 OR1F1 OR2A7 OVOL1 PALS2 PARVG PCDH12 PCDHA11 PCDHA2 PCDHGB1 PCED1A PEAK3
PEMT PGAM4 PGM5 PIP5K1B PKD2L1 PLCXD1 PLEKHG7 PLPP4 POSTN PRAM1 PRTN3 PTP4A1 PTPN23 PUS3 PVRIG RAD50 RAG2 RDH8 REN RGS4 RHOJ RIN1 RNF207 RPL17 RPL3
RUNX3 SAA4 SDCBP SDHC SELENOS SERPINA5 SERPINB2 SERPINI2 SETD4 SFTPD SIGLEC1 SLC22A11 SLC23A3 SLC28A1 SLC30A2 SLC30A9 SLC39A1 SLC46A3 SMIM5 SNX2 SPRN SSPN SSRP1 SSTR3 STMN1
STRC STX11 SULT1A3 SYCP1 SYF2 SYT3 TACSTD2 TAS2R46 TBC1D3I TBX10 TCEA2 TCERG1L TEX52 TFCP2L1 TJP2 TLR6 TLR7 TLR8 TMCO2 TMEM132C TMEM185A TMEM235 TMEM86B TMOD1 TMPRSS15
TNFRSF19 TNFSF13B TNFSF4 TOMM20L TRAM1L1 TRPV6 TTC16 TUBA3E TXNDC5 UBE2A UCN UGT2B4 USP7 VCX VSIR VWA3A WDR13 WDR17 YIPF7 ZIC4 ZNF391 ZNF503 ZNF548 ZNF575 ZNF84
ZPBP

Silenced gene: AQP11
